CPC018 HEPG2 6H-nnc 26-9100-10.0
Homo sapiens, Enrichr library LINCS L1000 Chem Pert

Set type: genes differentially expressed after treatment with a drug or compound
Resource: https://clue.io/

Up-regulated or higher (42):
- AAK1 (AP2 associated kinase 1)
- ADH5 (alcohol dehydrogenase 5 (class III), chi polypeptide)
- ANK1 (ankyrin 1)
- ANP32A (acidic nuclear phosphoprotein 32 family member A)
- ATXN2L (ataxin 2 like)
- C11orf71 (chromosome 11 open reading frame 71)
- C1orf54 (chromosome 1 open reading frame 54)
- C5 (complement C5)
- CCDC59 (coiled-coil domain containing 59)
- CCL25 (C-C motif chemokine ligand 25)
- CEP72 (centrosomal protein 72)
- CES2 (carboxylesterase 2)
- CHCHD7 (coiled-coil-helix-coiled-coil-helix domain containing 7)
- CHM (CHM Rab escort protein)
- CHRNA5 (cholinergic receptor nicotinic alpha 5 subunit)
- CLN8 (CLN8 transmembrane ER and ERGIC protein)
- CRBN (cereblon)
- DDX31 (DEAD-box helicase 31)
- DNTTIP2 (deoxynucleotidyltransferase terminal interacting protein 2)
- FBXO9 (F-box protein 9)
- GNB5 (G protein subunit beta 5)
- HDC (histidine decarboxylase)
- HNRNPA3 (heterogeneous nuclear ribonucleoprotein A3)
- HSPA1L (heat shock protein family A (Hsp70) member 1 like)
- HSPH1 (heat shock protein family H (Hsp110) member 1)
- IFNGR1 (interferon gamma receptor 1)
- ISYNA1 (inositol-3-phosphate synthase 1)
- ITGB5 (integrin subunit beta 5)
- KIAA0753 (KIAA0753)
- LMO4 (LIM domain only 4)
- MAP2K3 (mitogen-activated protein kinase kinase 3)
- MYO10 (myosin X)
- PRCP (prolylcarboxypeptidase)
- SMNDC1 (survival motor neuron domain containing 1)
- TALDO1 (transaldolase 1)
- TANC2 (tetratricopeptide repeat, ankyrin repeat and coiled-coil containing 2)
- UTP14A (UTP14A small subunit processome component)
- VEGFA (vascular endothelial growth factor A)
- XPNPEP2 (X-prolyl aminopeptidase 2)
- ZKSCAN5 (zinc finger with KRAB and SCAN domains 5)
- ZNF821 (zinc finger protein 821)
- ZNF83 (zinc finger protein 83)

Down-regulated or lower (36):
GALE PPIG NUP188 NMT1 ECEL1 FPGT HAT1 PMVK GFAP FRZB CSF2RA SCRN1 CRYBB1 HNRNPF IFT81 CCDC40 DAG1 ADAR CEP57 NRAS CDK5RAP3 ARHGAP25 CDK10 MTCL1 SHTN1
MCTP1 HFE ILK CTNNA1 COPB2 GNG5 AKTIP FAM163A CAPZA1 QTGAL ADGRB3
